Organism: Homo sapiens
Source: Enrichr library L1000 Kinase and GPCR Perturbations
Set type: genes differentially expressed after knockdown, knockout, mutation or overexpression of the named gene
Resource: https://clue.io/

Up-regulated or higher (300):
SERPINF2, PRCC, GJD2, DIP2A, HOXB6, ZNF549, APOE, STAP2, LIN37, TP53AIP1, ARL5A, SLC8A1, RNASE4, ZNF480, GNRH2, FAM90A1, MYOM2, GP5, CRYBA1, BICD1, UBE2L6, PHF8, GPX5, MAP9, FAM76A,
VPS41, HCG9, NAB2, ARL6IP1, UBTF, PRPF4, LMNB1, KIF14, LGALS13, ZNF362, FN3K, SLFN12, ADRB2, MCM4, PRR34, GAD2, GDF15, FBXO22, TPM1, U2AF1, RRAGB, ZBTB44, IFNA1, KIF25-AS1, PPP2CA,
BUB1, PRKCQ, CREB3L1, DYM, PSG3, CDADC1, TSEN2, ZNF205-AS1, HCRTR2, MRTFA, INHBC, PRPF40A, APC2, HOXA11, MT1H, KCTD14, SPRR3, PLCB4, NDUFA3, SLITRK3, ETFB, RPL6, USP6NL, TAS2R16, PDCD5,
NPY2R, DCAF1, SIPA1L1, PCDH11Y, UGT2A3, PEX14, SYT2, CTNND2, RNASET2, GINS4, MCTP2, CBX2, ERBB2, TUBB7P, KTN1, UFL1, EDN2, ARHGEF4, HS2ST1, PIK3R4, SLITRK2, CLMN, STK24, ZBTB24, DZIP3,
OSBPL8, ATXN3L, ERBIN, TEX11, ACOX1, POU4F3, LOC100287387, TIGD6, ZYX, TBL1Y, LOC339290, VPS50, ABCB4, MRE11, MAGEB4, TCTN1, TGFB2, MAPK11, TFPI, KCNK13, COL19A1, BAIAP2L2, MRPL22, EZH2, PAX1,
GNL3LP1, DCAKD, E2F2, PSMD10, NUP205, HELZ, CORT, MATR3, PHF20, TMSB4Y, MTRF1L, CYP2A7P1, PLCH1, RAB3GAP1, BIRC5, LOC81691, DLGAP1, USP48, RPS6KA6, ZNF391, PSG1, SNAPC5, CD1E, SLC25A30, DUSP21,
YAP1, SRGAP2, G3BP1, CCDC87, PPP1R13B, CABIN1, ATXN3, EPM2A, RHAG, DSN1, FSTL3, C8A, CNOT4, GRK2, PLEKHM1, GGTLC1, ATP1B1, LSM4, HLA-DOA, ZNF34, RAB4A, OPN1SW, RBBP9, HNRNPK, CR2,
TAPBP, NDOR1, IFT122, MTHFD2, ANGEL2, ZNF507, ETFA, GEMIN4, PSG5, ART4, VPS35, GLRB, SPTSSA, PRKCB, EAPP, FLJ11292, SLC14A2, APAF1, HIVEP3, AMBP, NCAM2, CENPS, KIR3DX1, KLHL20, ADAM5,
KIF3A, FBXO34, ADAM18, SPCS3, UPF2, ZNF468, GRIK5, STMN1, MALT1, LPAL2, SIRT5, VWA5A, ZNF721, OPHN1, MMP27, TTF1, EEF1D, KPNB1, PAX2, DTNA, CDH4, PLA2R1, CHEK2, CRIM1, NIPAL2,
PEX3, WDHD1, FSHR, IL17A, POLE2, FETUB, TRPC4, RAD50, ITIH4, SMAD5, RGS12, CHRM4, MLNR, ANKRD40, KCNMA1, RGS10, HTR1B, GPM6A, OR1G1, CDCA3, FHL1, TEX13B, SAMSN1, AP1M2, CCHCR1,
GJA8, ZSCAN2, PDE6B, LRTM1, GTF2I, LINS1, VRK3, CHAT, CYP2U1, INPP4B, KCNQ2, AQP4, PDYN, CEBPA, USP39, CMTR1, PACS1, RAE1, KIF23, SCN10A, ANKRD1, ADNP, PREP, KCNN1, ITGB3BP,
KIF17, CBARP, KIF21B, LAMB4, GPRC5B, SMARCD2, MBD2, KCNC1, NEK1, MED16, AMELX, OR2S2, OVOL1, GARNL3, ASF1B, THAP9, EVI5, RAB11FIP3, INPP5D, HAUS2, EED, DUSP7, OTUD7B, DNMT3B, PMS2P4

Down-regulated or lower (300):
GAB1, TPI1, MPP3, MMP9, DNA2, MAP6D1, KRT23, ANKH, PDE8A, UBE3A, ZNF143, MAPK8IP3, LFNG, OPRD1, TBPL1, SETD2, CYB561D2, ZBTB22, DCTN2, C3orf52, GRAP2, EIF5, SLC25A14, ADH7, ATP6V1B2,
TIMM17B, PFDN1, PURG, TNMD, NEO1, PQBP1, CDA, ADAMTS7, MOS, VRTN, CLTC, TCF3, SLC49A3, RCE1, TBC1D29P, TMEM41B, BORCS8, IQCB1, GPR63, UCP3, TMEM109, ZNF589, CTSL, BTN2A1, MUS81,
HSPA9, KCNK10, LHX5, EIF4EBP2, SF3B3, UCKL1, ACTR5, KCNE2, SLC61A1, KRT33B, PACC1, LRCH3, MTAP, ZBTB7B, TRIM46, KLK15, GNS, NOX1, HSD17B10, IQSEC3, NADK, USP8, PSMD2, KARS1, KCNH1,
LPAR1, ZBTB40, BID, GABRG3, NPPA, FOXP3, IKBKB, PRSS53, LOC100506168, SDF4, CAST, GNAT1, HAB1, TAF5, CPLX2, CDKN2A, TRPM8, MSRB1, IFT46, ARHGEF11, PVT1, KAT6B, ZNF215, CFAP410, MED9,
CCDC93, TRBC2, ESR2, ZNF276, IGSF9B, MSRA, CASR, PSKH1, OXCT2, PPP2R2D, ICAM1, SPTBN5, SZT2, IRF5, UPF3B, S100A6, ARHGEF10L, TCF15, KAT6A, ALG3, STIM1, PHLDB1, LRCH1, SNAPC4, OSBP,
FAN1, NAT8B, STIMATE, SND1, EGFR, DENND4B, JPH2, GOSR2, BRCC3, PLAC1, FRMD4B, ARSF, ATN1, NAA38, CCDC33, IK, S100A12, TRIM17, PICK1, CEACAM21, CA5B, TOM1, VPS13D, RNASEL, DHRS12,
ZNF768, EMC8, CCR10, SLC28A2, GCNT2, HEBP1, VPS9D1, LINC00474, ZNHIT2, CCDC68, RNF185, FASLG, DIS3, NRP2, MUC6, SLC11A1, TAOK2, SCN5A, NEUROG3, SMARCA2, HRAS, C11orf58, NPR2, TMEM106B, S100A13,
IQCE, NRF1, PEPD, NCBP3, WNK1, CLDN6, NPAS2, TRAF2, IHH, PPARG, RANBP3, TAF4B, SQSTM1, NOL6, ACADVL, TRMT13, ITGB8, ERMP1, RGS6, TMEM243, TFIP11, SH2D1A, SIK3, ANKEF1, CTNS,
IP6K1, CARS2, IST1, NECTIN1, TDRD12, ZNF264, RHOV, GNA11, HSPA1L, BLK, FGF3, CCDC81, ANKRD36, RANBP10, KDM5B, PUM2, ROM1, WNT2, ARHGEF5, UTP18, CUL4A, CMKLR1, KLHDC8A, ADPRM, MINDY2,
SNORA21, CHST8, CCKAR, USP19, NRXN2, GTF2H3, CDK7, SLC8A2, TTC4, TRIB3, BAG1, ATF7, RPS26, NOL9, EDEM1, FLJ42627, DHX38, H2BC12, ZNF195, TMEM177, KRTAP5-9, CRYZ, CLDN9, MPZL2, SLC19A4P,
MTMR8, PACS2, TBC1D15, NPBWR2, PEX6, POU6F1, IDH3B, LOC730227, DEF6, SUPT7L, ARMCX5, PHB2, RPS15A, PPARD, SCGB2A1, CDC42EP2, CASP10, PSMC2, CHST11, CD2BP2, ESR1, KDM4C, ARHGEF16, NAALADL1, ANKFY1,
MED22, ALKBH4, LY6G6C, HOXC13, PPP4R1, FOXN1, PCDHB1, SLC29A3, KCNK7, FXR2, FIS1, TOMM70, ACOT11, ARHGEF15, FKBP15, ADCY1, NUDT7, KCNC2, ATXN7L1, GCHFR, ZFP64, SEC24C, TRPS1, TYROBP, ISOC1

Gene list: CXCR7 knockdown 96h HEPG2
